HMGB1
Homo sapiens, Harmonizome dataset CM4AI KOLF21J CRISPRi Gene Perturbation Atlas

high mobility group box 1.  (NCBI Entrez Gene Database, 3146)

Set type: gene perturbation
Association: gene-gene perturbation associations by differential expression of gene A following perturbation of gene B
Measurement: gene expression by RNA-seq

Increased expression (265):
CD34, LCNL1, LBHD1, CYP26C1, TMPRSS11D, HRH1, BTC, OR56A4, ACOX2, C3orf22, MBOAT4, SHE, DES, ZMYND15, OVCH1, FADS6, VTCN1, NPIPB8, GBP6, DDX4, APOBEC3A, DDC, FYB1, GIPC3, CXCL1,
CCDC9B, LGI3, TRIM74, ALDOB, CA6, RPE65, GDNF, PCDHB8, SLC35G5, ZNF467, PCDHB10, TM4SF1, KRTAP13-4, AZGP1, SLC25A41, UCP3, ARHGAP30, FREY1, GNG13, AVP, LOC105378220, NMUR2, GAD2, PODN, SPMIP7,
LKAAEAR1, NLRP4, TMEM88, ANGPTL5, SPATA31H1, HMX1, LITAFD, COL15A1, RFX6, CATSPERZ, HBZ, IL2RA, SLC39A12, NHERF4, HMX3, RHCG, SPDYE2B, TTR, MYH13, NINL, TMCO2, OR2AT4, TMEM235, C3orf80, PEX12,
MAL, ERVFRD-1, RUNX3, RASAL3, TCF23, FCMR, IMPG1, DYNLRB2, MROH5, ABCB11, FOXC1, SAMD11, CLDN22, CCR1, MAGEB3, CCDC17, ACER1, GPR35, HRH4, SSX4B, DNAJC5B, SLC6A4, SLC6A7, FBXL8, IGFL3,
DNAJC7, HBA2, FRG2C, IFIT2, DMP1, GGT5, GGT6, PRB3, MTNR1B, KLHL31, PCDHA3, ELAVL4, NANOS3, KCNA6, CYS1, RSPH10B, ENTPD8, TMEM139, NUPR1, SHISA8, VWA3A, TEKT2, CHI3L1, ZCCHC12, PSKH2,
IL36R, CLDN34, SYNE3, THTPA, RESP18, DPRX, DGCR6, WFDC9, SLC52A1, FAM177B, CDH10, PRDM9, CATIP, KLK2, TMEM31, SOSTDC1, TCAP, C1orf105, LAMB3, SMPD3, SMPD1, TEX26, SLC17A3, SLC36A2, NT5C1A,
PLA2G12B, CHRNA6, LRRC15, SAMD7, TBX1, CTXN2, IL9R, ARL13A, SLC17A8, ADGRA1, C7orf33, LRRC24, SLITRK1, PADI6, CEACAM16, OCRL, CD80, PADI1, TGM3, PRSS54, IFNK, LRRC32, FNDC8, ODAM, TIGIT,
NSUN5, SVIL, FOXP3, PSMA8, PRSS55, TULP2, CLIC5, SOBP, SLC27A6, FGF16, OTOA, PPT1, ZNF493, HSPB6, RIN3, PNPT1, PPP1R16A, DNAJC24, DENND2A, DMXL2, TAF3, SEMA5A, CTTN, MSRB2, LTBP1,
LSM10, RPL36AL, RFTN2, MAGEB17, SPEF1, DARS1, PLEKHJ1, TPBG, OR2A14, ZNF236, ERG, ODR4, ZNF747, GRM5, ATP6V1F, RHNO1, FMO1, CHST1, VIRMA, PREPL, RTCA, SFXN5, TUBGCP2, UBA6, PDE2A,
ZBTB46, PDZD9, NPEPPS, ODF2L, TMEM132B, DUSP11, PMM1, ARMH3, RWDD2A, NUFIP1, PYM1, CER1, EPN3, HDAC4, AKIP1, MLXIPL, MAP3K14, TADA1, NODAL, SLC10A7, ACAA2, BBS12, TMEM44, UCMA, PPIF,
NOAZFP, PIGF, SLC5A2, ANO3, SPON2, MMRN2, GPR146, TEAD3, DOK5, CLMB, PPM1L, EFCAB14, SIK3, ZFX, TGFBI

Decreased expression (140):
HMGB1, TNFRSF13C, ABHD12B, TDRD1, HSF5, KBTBD12, HMGCLL1, ADAMTS4, SLC5A8, GLUD2, FOXA2, ERICH6, SLC6A3, ARHGAP20, MSC, PTPN7, ALLC, ADIRF, CARD6, PITX2, PRSS50, GNG8, PLA2G4C, APOL6, PRM1,
MAMDC4, TOMM34, CGREF1, MYT1, CNTFR, FAM131C, SPATS1, MINDY4B, GBX2, CEL, C1orf87, SBK2, BTNL8, S100Z, NTRK2, SPAM1, USH1G, MUC16, ITGAM, CFAP95, SIN3B, USP34, ACTG2, CNTLN, CAV3,
CARD10, RPS26, SPDYE12, C1orf50, MSR1, SOX21, ST3GAL5, OSGEP, GPNMB, PFDN4, NPIPA6, MRPL54, CASR, TERB1, GAB3, MRPS7, MMP11, MT1H, ADARB2, PREX2, PCYT1B, ZNF92, EFNB1, CATSPERE, TMEM94,
FOXK1, CIP2A, TFPI2, EEPD1, GNPDA1, TRAPPC6B, MYSM1, ZNF135, ASXL2, TSPAN4, NIFK, DPP7, DNAJB7, DAPK3, IFRD2, IFT38, UBAP1, FHIP1A, TAS2R30, ZDHHC11B, NPIPA2, ARHGAP21, PLD5, CA14, GAN,
MARVELD3, IFT70B, SRSF10, MRPL51, MSH2, TRA2B, CAV1, TCEA1, LSMEM2, BLOC1S2, RPL10A, SURF2, NXPH2, SPG11, REEP5, RASSF8, CXXC4, RNASEH1, ADGRD2, NELFA, AEN, ANAPC15, SCAMP5, CBLB, MYO3B,
ADGRL4, CTU1, CENPN, RHOA, RLIM, ATXN10, GAL, PRRC1, RPL35, CALN1, TUT4, BBLN, PHF21B, SWSAP1, GRIP2
